Organism: Mus musculus
Source: Enrichr library HDSigDB Mouse 2021
Set type: gene signatures collected for Huntington's disease research
Resource: https://www.hdinhd.org/

Genes (29):
Akap5, Lrrc4c, Tenm4, Crebzf, Mir100hg, Erc2, Rhobtb2, Phactr1, Mysm1, Tulp4, Ryr2, Rassf8, Kmt5b, Cep70, Mhrt, Plcb1, Ylpm1, Ssbp2, Nme1, Me3, Hnrnpd, Ano3, Xrn2, Samd5, Cnot1,
Ripor2, Mbd5, Strn4, Srrm2

Gene list: Genes Up-Regulated In WT Mice Treated With AAV9-Eif2a-Nme1-EF2a-GFP Vs Control GSE141856
Study: GSE141856
